Gene list: proxymetacaine-5433
Species: Homo sapiens
Database: Harmonizome dataset CMAP Signatures of Differentially Expressed Genes for Small Molecules
Set type: small molecule perturbation
Association: gene-small molecule associations by differential expression of gene following small molecule perturbation
Measurement: gene expression by microarray

Increased expression (99):
- FXYD5 (FXYD domain containing ion transport regulator 5)
- RAD52 (RAD52 DNA repair protein)
- MS4A1 (membrane spanning 4-domains A1)
- HIC2 (HIC ZBTB transcriptional repressor 2)
- PRAMEF11 (PRAME family member 11)
- SETD1B (SET domain containing 1B, histone lysine methyltransferase)
- SLC30A3 (solute carrier family 30 member 3)
- PCM1 (pericentriolar material 1)
- LIMK1 (LIM domain kinase 1)
- CFAP45 (cilia and flagella associated protein 45)
- YPEL1 (yippee like 1)
- KHDRBS3 (KH RNA binding domain containing, signal transduction associated 3)
- HTR1E (5-hydroxytryptamine receptor 1E)
- TICAM1 (TIR domain containing adaptor molecule 1)
- CLCN4 (Cl-/H+ antiporter 4)
- ARHGAP4 (Rho GTPase activating protein 4)
- CADPS2 (calcium dependent secretion activator 2)
- MBD3 (methyl-CpG binding domain protein 3)
- TRPM3 (transient receptor potential cation channel subfamily M member 3)
- ADTRP (androgen dependent TFPI regulating protein)
- CLDN17 (claudin 17)
- DDX60 (DExD/H-box helicase 60)
- CHI3L2 (chitinase 3 like 2)
- IFT27 (intraflagellar transport 27)
- PIDD1 (p53-induced death domain protein 1)
- EPB41L4B (erythrocyte membrane protein band 4.1 like 4B)
- SLC16A5 (solute carrier family 16 member 5)
- PCDHB11 (protocadherin beta 11)
- ZNF76 (zinc finger protein 76)
- GLS (glutaminase)
- NUPR1 (nuclear protein 1, transcriptional regulator)
- SCUBE3 (signal peptide, CUB domain and EGF like domain containing 3)
- GREB1 (growth regulating estrogen receptor binding 1)
- CHRNB2 (cholinergic receptor nicotinic beta 2 subunit)
- PTCRA (pre T cell antigen receptor alpha)
- EPHB2 (EPH receptor B2)
- RAB6B (RAB6B, member RAS oncogene family)
- GNG7 (G protein subunit gamma 7)
- BCL2 (BCL2 apoptosis regulator)
- NAALAD2 (N-acetylated alpha-linked acidic dipeptidase 2)
- FGF4 (fibroblast growth factor 4)
- KDM8 (lysine demethylase 8 (putative))
- LPXN (leupaxin)
- NGDN (neuroguidin)
- LPCAT3 (lysophosphatidylcholine acyltransferase 3)
- JHY (junctional cadherin complex regulator)
- SERPINF1 (serpin family F member 1)
- SIDT2 (SID1 transmembrane family member 2)
- SYT2 (synaptotagmin 2)
- PLEKHO2 (pleckstrin homology domain containing O2)
- PTPN11 (protein tyrosine phosphatase non-receptor type 11)
- TNFRSF25 (TNF receptor superfamily member 25)
- CADM3 (cell adhesion molecule 3)
- SPSB3 (splA/ryanodine receptor domain and SOCS box containing 3)
- CNTNAP3B (contactin associated protein family member 3B)
- SGCD (sarcoglycan delta)
- ABHD18 (abhydrolase domain containing 18)
- RAP1GAP (RAP1 GTPase activating protein)
- IRS2 (insulin receptor substrate 2)
- ZHX3 (zinc fingers and homeoboxes 3)
- TMPRSS2 (transmembrane serine protease 2)
- ABI2 (abl interactor 2)
- MSR1 (macrophage scavenger receptor 1)
- PXN (paxillin)
- ASPH (aspartate beta-hydroxylase)
- SPOCK3 (SPARC (osteonectin), cwcv and kazal like domains proteoglycan 3)
- SPTAN1 (spectrin alpha, non-erythrocytic 1)
- AP5Z1 (adaptor related protein complex 5 subunit zeta 1)
- SLC4A7 (solute carrier family 4 member 7)
- AIF1 (allograft inflammatory factor 1)
- PTCH2 (patched 2)
- PTGDS (prostaglandin D2 synthase)
- SULT4A1 (sulfotransferase family 4A member 1)
- WIPF1 (WAS/WASL interacting protein family member 1)
- BMP5 (bone morphogenetic protein 5)
- ITPR1 (inositol 1,4,5-trisphosphate receptor type 1)
- TAPBP (TAP binding protein)
- IGLV1-44 (immunoglobulin lambda variable 1-44)
- UBE3A (ubiquitin protein ligase E3A)
- IQCC (IQ motif containing C)
- HGF (hepatocyte growth factor)
- TGFBR1 (transforming growth factor beta receptor 1)
- GM2A (ganglioside GM2 activator)
- MIOS (meiosis regulator for oocyte development)
- EPHA1 (EPH receptor A1)
- HCG4 (HLA complex group 4)
- RGS20 (regulator of G protein signaling 20)
- STAT2 (signal transducer and activator of transcription 2)
- FBLN1 (fibulin 1)
- AGAP2 (ArfGAP with GTPase domain, ankyrin repeat and PH domain 2)
- RAB3A (RAB3A, member RAS oncogene family)
- ZKSCAN5 (zinc finger with KRAB and SCAN domains 5)
- DTNA (dystrobrevin alpha)
- IL17RC (interleukin 17 receptor C)
- CDK5RAP2 (CDK5 regulatory subunit associated protein 2)
- IL9R (interleukin 9 receptor)
- DGCR2 (DiGeorge syndrome critical region gene 2)
- LILRB3 (leukocyte immunoglobulin like receptor B3)
- SKA1 (spindle and kinetochore associated complex subunit 1)

Decreased expression (99):
LYRM9 MSANTD2 DEAF1 FBXO31 H1-5 ITGA10 C5 PTPRCAP CES3 SLC38A12 CTSF ATP8B2 GPR27 FLJ22184 IL1RAPL2 APBB3 STARD5 EXO5 APOD DSCAM PRR4 TAF4B ASB9 PCDHA9 MACF1
TRPV6 DOCK1 PICK1 H2AC15 CLCN6 STRA6 DNAAF11 HP1BP3 RNF170 GRTP1 PRICKLE3 C10orf95 VPS33A RNF123 CHKB LHX6 POLL HLA-DRB1 THRAP3 FOSL1 INKA2 CCNO IGFBP6 FUT4 TNFSF9
DBF4B SMA4 PELI1 C8ORF60 EPB41L5 CLCF1 ERN2 LEFTY1 ATAD5 TM6SF1 MCOLN1 TRAPPC14 SPON2 WNT16 KPNA5 KLF2 LRRC37A2 PIGL CLDN15 RIN1 GAMT AKR1B1 FER RLN1 OR7E156P
TRIM36 BIRC7 SEMA4D RPH3AL RAB30 HSD17B14 RNF126P1 SDC3 CLN6 FBXO4 TIMM50 BBC3 PIGN PRKCE PLEKHS1 TGFB1I1 HSD17B8 DMTN FRS2 SPINK4 S100A4 IFI6 OVGP1 SMIM14
